Organism: Homo sapiens
Source: Enrichr library LINCS L1000 Chem Pert
Set type: genes differentially expressed after treatment with a drug or compound
Resource: https://clue.io/

Up-regulated or higher (92):
- ABI2 (abl interactor 2)
- ACKR1 (atypical chemokine receptor 1 (Duffy blood group))
- ADAMTS13 (ADAM metallopeptidase with thrombospondin type 1 motif 13)
- ADCK2 (aarF domain containing kinase 2)
- ADK (adenosine kinase)
- AFF1 (ALF transcription elongation factor 1)
- AIPL1 (AIP like 1 HSP90 co-chaperone)
- ASF1A (anti-silencing function 1A histone chaperone)
- ATP2B2 (ATPase plasma membrane Ca2+ transporting 2)
- ATP6V0A1 (ATPase H+ transporting V0 subunit a1)
- BDH2 (3-hydroxybutyrate dehydrogenase 2)
- BNIP3 (BCL2 interacting protein 3)
- BTD (biotinidase)
- BTF3P11 (basic transcription factor 3 pseudogene 11)
- CACNA1I (calcium voltage-gated channel subunit alpha1 I)
- CDC14B (cell division cycle 14B)
- CDK16 (cyclin dependent kinase 16)
- CDKL3 (cyclin dependent kinase like 3)
- CGA (glycoprotein hormones, alpha polypeptide)
- CRK (CRK proto-oncogene, adaptor protein)
- CTTN (cortactin)
- DCAF11 (DDB1 and CUL4 associated factor 11)
- DCSTAMP (dendrocyte expressed seven transmembrane protein)
- DDX27 (DEAD-box helicase 27)
- DOCK6 (dedicator of cytokinesis 6)
- DSP (desmoplakin)
- DTNB (dystrobrevin beta)
- ECPAS (Ecm29 proteasome adaptor and scaffold)
- EHD2 (EH domain containing 2)
- ELK4 (ETS transcription factor ELK4)
- ENPP1 (ectonucleotide pyrophosphatase/phosphodiesterase 1)
- FPGS (folylpolyglutamate synthase)
- GABBR2 (gamma-aminobutyric acid type B receptor subunit 2)
- GK2 (glycerol kinase 2)
- GLYR1 (glyoxylate reductase 1 homolog)
- GNA15 (G protein subunit alpha 15)
- GNG5 (G protein subunit gamma 5)
- HERPUD1 (homocysteine inducible ER protein with ubiquitin like domain 1)
- HLA-DRA (major histocompatibility complex, class II, DR alpha)
- HMOX1 (heme oxygenase 1)
- IFNAR1 (interferon alpha and beta receptor subunit 1)
- IGFBP1 (insulin like growth factor binding protein 1)
- IGHM (immunoglobulin heavy constant mu)
- IGHMBP2 (immunoglobulin mu DNA binding protein 2)
- IL13RA1 (interleukin 13 receptor subunit alpha 1)
- IL27RA (interleukin 27 receptor subunit alpha)
- IL9R (interleukin 9 receptor)
- ILF2 (interleukin enhancer binding factor 2)
- IMPG2 (interphotoreceptor matrix proteoglycan 2)
- INVS (inversin)
- IRS1 (insulin receptor substrate 1)
- ITPR2 (inositol 1,4,5-trisphosphate receptor type 2)
- KCNK12 (potassium two pore domain channel subfamily K member 12)
- KDM4A (lysine demethylase 4A)
- KDM6A (lysine demethylase 6A)
- KLHL26 (kelch like family member 26)
- KLRC3 (killer cell lectin like receptor C3)
- KRT10 (keratin 10)
- KRT31 (keratin 31)
- L1CAM (L1 cell adhesion molecule)
- LAMA1 (laminin subunit alpha 1)
- LAX1 (lymphocyte transmembrane adaptor 1)
- LDB3 (LIM domain binding 3)
- LRP3 (LDL receptor related protein 3)
- NPEPL1 (aminopeptidase like 1)
- NR4A3 (nuclear receptor subfamily 4 group A member 3)
- NRG1 (neuregulin 1)
- NRP2 (neuropilin 2)
- PIH1D1 (PIH1 domain containing 1)
- PKLR (pyruvate kinase L/R)
- POLB (DNA polymerase beta)
- PPFIBP2 (PPFIB scaffold protein 2)
- PPIA (peptidylprolyl isomerase A)
- PPP2R3B (protein phosphatase 2 regulatory subunit B''beta)
- PRNP (prion protein (Kanno blood group))
- PTBP2 (polypyrimidine tract binding protein 2)
- PTK2B (protein tyrosine kinase 2 beta)
- PTPN12 (protein tyrosine phosphatase non-receptor type 12)
- RPA1 (replication protein A1)
- RREB1 (ras responsive element binding protein 1)
- SUB1 (SUB1 regulator of transcription)
- TAPBPL (TAP binding protein like)
- TATDN2 (TatD DNase domain containing 2)
- TCFL5 (transcription factor like 5)
- TCTN3 (tectonic family member 3)
- TM4SF1 (transmembrane 4 L six family member 1)
- TMEM8B (transmembrane protein 8B)
- TOX (thymocyte selection associated high mobility group box)
- TRAM2 (translocation associated membrane protein 2)
- TRPM3 (transient receptor potential cation channel subfamily M member 3)
- YRDC (yrdC N6-threonylcarbamoyltransferase domain containing)
- ZSCAN32 (zinc finger and SCAN domain containing 32)

Down-regulated or lower (66):
ACYP2 ALDH9A1 ALDOA APEH APOB ARHGEF17 ATP4B ATP6V1D ATXN7L1 AURKA AVIL AZI2 BCAT1 BMP8B CAT CCDC181 CDC45 CDC6 CDV3 CGGBP1 CHD4 CHEK1 CLEC2B CLPP COL19A1
CPNE6 CSGALNACT2 CSH1 CUL4A DEPDC1 DHRS12 DKC1 DLD DNAH3 DTNA ERAP1 F3 FBLN1 GNA11 GPER1 H4C4 HEMK1 HEY1 HLA-DOB HNRNPH2 IDH3A IFNA2 KCNN2 LEPR NDUFS3
NFKBIE NPRL3 NRXN2 P2RY14 PDLIM4 PEBP1 PPID PPP2R3C PRR5 RBCK1 RBM48 RPL23AP7 SLC11A2 SNHG20 TRAM2 TSPAN4

Set: CPC006 SKLU1 6H-BRD-K56477805-10.0
